Gene list: CPC006 U937 6H-tw 37-10.0
Species: Homo sapiens
Database: Enrichr library LINCS L1000 Chem Pert
Set type: genes differentially expressed after treatment with a drug or compound
Resource: https://clue.io/

Up-regulated or higher (73):
- ADAM10 (ADAM metallopeptidase domain 10)
- GRN (granulin precursor)
- AP1S1 (adaptor related protein complex 1 subunit sigma 1)
- HLA-DRA (major histocompatibility complex, class II, DR alpha)
- EHD1 (EH domain containing 1)
- BIRC2 (baculoviral IAP repeat containing 2)
- CD40 (CD40 molecule)
- CCDC92 (coiled-coil domain containing 92)
- OLFML2B (olfactomedin like 2B)
- AHR (aryl hydrocarbon receptor)
- PPFIBP2 (PPFIB scaffold protein 2)
- ZXDB (zinc finger X-linked duplicated B)
- GTF2H3 (general transcription factor IIH subunit 3)
- PPIA (peptidylprolyl isomerase A)
- MFNG (MFNG O-fucosylpeptide 3-beta-N-acetylglucosaminyltransferase)
- P2RY2 (purinergic receptor P2Y2)
- ASRGL1 (asparaginase and isoaspartyl peptidase 1)
- HNRNPA3 (heterogeneous nuclear ribonucleoprotein A3)
- CDHR1 (cadherin related family member 1)
- TLCD3A (TLC domain containing 3A)
- LAP3 (leucine aminopeptidase 3)
- JPT2 (Jupiter microtubule associated homolog 2)
- AAK1 (AP2 associated kinase 1)
- PHKA1 (phosphorylase kinase regulatory subunit alpha 1)
- LDAH (lipid droplet associated hydrolase)
- APMAP (adipocyte plasma membrane associated protein)
- CFP (complement factor properdin)
- TWF2 (twinfilin actin binding protein 2)
- AASS (aminoadipate-semialdehyde synthase)
- ITGB5 (integrin subunit beta 5)
- POLB (DNA polymerase beta)
- EXOSC4 (exosome component 4)
- CUL9 (cullin 9)
- DBH (dopamine beta-hydroxylase)
- STX1A (syntaxin 1A)
- ACTL7A (actin like 7A)
- MPZL1 (myelin protein zero like 1)
- BZW1 (basic leucine zipper and W2 domains 1)
- CMAS (cytidine monophosphate N-acetylneuraminic acid synthetase)
- CEP76 (centrosomal protein 76)
- DUSP11 (dual specificity phosphatase 11)
- TBC1D1 (TBC1 domain family member 1)
- ERLIN1 (ER lipid raft associated 1)
- INF2 (inverted formin 2)
- PTMA (prothymosin alpha)
- ABR (ABR activator of RhoGEF and GTPase)
- INO80B (INO80 complex subunit B)
- DNTTIP2 (deoxynucleotidyltransferase terminal interacting protein 2)
- USP15 (ubiquitin specific peptidase 15)
- CAPG (capping actin protein, gelsolin like)
- CYP2J2 (cytochrome P450 family 2 subfamily J member 2)
- ZWILCH (zwilch kinetochore protein)
- GUF1 (GTP binding elongation factor GUF1)
- ARHGAP19 (Rho GTPase activating protein 19)
- ZXDC (ZXD family zinc finger C)
- ITSN1 (intersectin 1)
- ENDOU (endonuclease, poly(U) specific)
- IER3 (immediate early response 3)
- TMEM230 (transmembrane protein 230)
- YME1L1 (YME1 like 1 ATPase)
- TAF4 (TATA-box binding protein associated factor 4)
- SMYD3 (SET and MYND domain containing 3)
- ASGR2 (asialoglycoprotein receptor 2)
- ARID4B (AT-rich interaction domain 4B)
- DTL (denticleless E3 ubiquitin protein ligase adapter)
- IFNA2 (interferon alpha 2)
- CAST (calpastatin)
- SYK (spleen associated tyrosine kinase)
- ADH5 (alcohol dehydrogenase 5 (class III), chi polypeptide)
- ZWINT (ZW10 interacting kinetochore protein)
- GPER1 (G protein-coupled estrogen receptor 1)
- TRIM13 (tripartite motif containing 13)
- ING1 (inhibitor of growth family member 1)

Down-regulated or lower (58):
CYP51A1, OXCT1, DAXX, DPY19L2P2, TMEM97, FKBP4, ARRB2, WASHC3, NRF1, HROB, RPN1, AHCYL2, GPATCH3, CPS1, DNPH1, PKLR, KNOP1, DPP6, SLC14A2, LPGAT1, CCPG1, ANKRD36BP2, ABHD2, CCT8, FAM89B,
BMP3, CLDN15, ETF1, LAPTM5, ATF7IP, TFDP1, FAM120A, CASKIN2, GABRR2, GABPB1, DHRS2, SESN1, GAPDH, ASB1, ESRRA, AGK, KEAP1, EPOR, BTC, EGFR, NALF2, CD6, CNTLN, APBA1, PRUNE1,
EXOSC2, AFF1, C1orf35, IL1R1, CLEC1B, ATP2B2, GPD2, WDR26
